CPC008 A375 24H-BRD-K06436323-10.0
Homo sapiens, Enrichr library LINCS L1000 Chem Pert

Set type: genes differentially expressed after treatment with a drug or compound
Resource: https://clue.io/

Up-regulated or higher (61):
- AASS (aminoadipate-semialdehyde synthase)
- ACTL7A (actin like 7A)
- ADCYAP1 (adenylate cyclase activating polypeptide 1)
- ADRA1A (adrenoceptor alpha 1A)
- ANKRA2 (ankyrin repeat family A member 2)
- ASAP2 (ArfGAP with SH3 domain, ankyrin repeat and PH domain 2)
- ASMTL (acetylserotonin O-methyltransferase like)
- ATP13A3 (ATPase 13A3)
- ATP2C1 (ATPase secretory pathway Ca2+ transporting 1)
- BBS4 (Bardet-Biedl syndrome 4)
- BNC2 (basonuclin zinc finger protein 2)
- CASKIN2 (CASK interacting protein 2)
- CBFA2T2 (CBFA2/RUNX1 partner transcriptional co-repressor 2)
- CCDC92 (coiled-coil domain containing 92)
- CCNC (cyclin C)
- CD86 (CD86 molecule)
- CHCHD7 (coiled-coil-helix-coiled-coil-helix domain containing 7)
- CHML (CHM like Rab escort protein)
- CLEC11A (C-type lectin domain containing 11A)
- COIL (coilin)
- COL10A1 (collagen type X alpha 1 chain)
- EIF4E (eukaryotic translation initiation factor 4E)
- FOXM1 (forkhead box M1)
- FSD1 (fibronectin type III and SPRY domain containing 1)
- GAS2 (growth arrest specific 2)
- GMDS (GDP-mannose 4,6-dehydratase)
- GPHN (gephyrin)
- GSDME (gasdermin E)
- HRH1 (histamine receptor H1)
- IL16 (interleukin 16)
- IL21R (interleukin 21 receptor)
- ITFG2 (integrin alpha FG-GAP repeat containing 2)
- ITGA4 (integrin subunit alpha 4)
- ITGB1 (integrin subunit beta 1)
- ITIH4 (inter-alpha-trypsin inhibitor heavy chain 4)
- LGALS8 (galectin 8)
- MIR9-1HG (MIR9-1 host gene)
- MLEC (malectin)
- MRPL15 (mitochondrial ribosomal protein L15)
- MYO1F (myosin IF)
- NCK2 (NCK adaptor protein 2)
- NPRL3 (NPR3 like, GATOR1 complex subunit)
- PAPPA2 (pappalysin 2)
- PCMT1 (protein-L-isoaspartate (D-aspartate) O-methyltransferase)
- PEA15 (proliferation and apoptosis adaptor protein 15)
- PGAM1 (phosphoglycerate mutase 1)
- RNPS1 (RNA binding protein with serine rich domain 1)
- SERPINA6 (serpin family A member 6)
- SLC25A46 (solute carrier family 25 member 46)
- SLC4A5 (solute carrier family 4 member 5)
- SPATA6 (spermatogenesis associated 6)
- TFCP2 (transcription factor CP2)
- TJAP1 (tight junction associated protein 1)
- ULK2 (unc-51 like autophagy activating kinase 2)
- VCL (vinculin)
- VPS26C (VPS26 endosomal protein sorting factor C)
- WASHC3 (WASH complex subunit 3)
- ZNF33B (zinc finger protein 33B)
- ZWILCH (zwilch kinetochore protein)
- ZWINT (ZW10 interacting kinetochore protein)
- ZXDC (ZXD family zinc finger C)

Down-regulated or lower (105):
ATP2B1, DAPK2, LSR, ATP7A, MAPKAPK5, CASP5, HFE, BRCA2, OGG1, POLE2, ADSS2, ZPBP, GFI1B, TMCO1, LDLRAP1, GABRB3, POLR1HASP, RRP12, ADCY9, KRT84, FCHO1, EPHA3, ABR, GAR1, ITCH,
ACAT2, MSH6, GYPA, PIN1, HMGCS1, HGF, RETREG2, ADM, CAPRIN2, PPFIBP2, XK, FMO2, RAI14, BMAL1, BAHCC1, BCLAF1, GNG13, CD24, AGPAT1, DENR, CLDN18, GRK6, IPO9, CD164, ACADL,
GZMA, FBXO9, FBXL15, MTMR1, EPOR, ETF1, BACE2, FZR1, ZRSR2, EBP, HK1, APPBP2, ATF5, KHDC4, ATPAF2, CREBZF, USP7, ABCC6, ZNF839, AGAP2, INPP1, SMARCA4, CREBBP, ALDH7A1, EDEM1,
WASF3, CISD1, GABRR2, F9, BCL6, HMGCR, CHD5, ZP2, AKAP17A, CASP2, ABHD11, ZDHHC6, APOE, DLEC1, ABCG4, CGREF1, TPD52L2, CD7, NRCAM, FAM53B, ATP6V0C, CHEK1, AAK1, ZNRF4, BCKDHB,
INPP4A, MRPS16, ASPH, AGL, RAB4A
